Gene list: CPC006 SW620 6H-8-cpt-2-me-camp-10.0
Species: Homo sapiens
Database: Enrichr library LINCS L1000 Chem Pert
Set type: genes differentially expressed after treatment with a drug or compound
Resource: https://clue.io/

Up-regulated or higher (58):
- ABCA6 (ATP binding cassette subfamily A member 6)
- ACD (ACD shelterin complex subunit and telomerase recruitment factor)
- ALMS1 (ALMS1 centrosome and basal body associated protein)
- ALOX5AP (arachidonate 5-lipoxygenase activating protein)
- ARID4B (AT-rich interaction domain 4B)
- ARPC2 (actin related protein 2/3 complex subunit 2)
- ATP1B1 (ATPase Na+/K+ transporting subunit beta 1)
- BICD2 (BICD cargo adaptor 2)
- BTF3P11 (basic transcription factor 3 pseudogene 11)
- CAD (carbamoyl-phosphate synthetase 2, aspartate transcarbamylase, and dihydroorotase)
- CD8B (CD8 subunit beta)
- CDH3 (cadherin 3)
- CPSF4 (cleavage and polyadenylation specific factor 4)
- CUL9 (cullin 9)
- EFNB2 (ephrin B2)
- ETS1 (ETS proto-oncogene 1, transcription factor)
- EXT1 (exostosin glycosyltransferase 1)
- GABPB1 (GA binding protein transcription factor subunit beta 1)
- GUF1 (GTP binding elongation factor GUF1)
- H2BC8 (H2B clustered histone 8)
- HMOX1 (heme oxygenase 1)
- IFNA14 (interferon alpha 14)
- IGF1R (insulin like growth factor 1 receptor)
- IGF2R (insulin like growth factor 2 receptor)
- IGFALS (insulin like growth factor binding protein acid labile subunit)
- IGHMBP2 (immunoglobulin mu DNA binding protein 2)
- IL22RA1 (interleukin 22 receptor subunit alpha 1)
- INF2 (inverted formin 2)
- ING1 (inhibitor of growth family member 1)
- INHBE (inhibin subunit beta E)
- ITGA4 (integrin subunit alpha 4)
- ITGA8 (integrin subunit alpha 8)
- LHCGR (luteinizing hormone/choriogonadotropin receptor)
- MCTP1 (multiple C2 and transmembrane domain containing 1)
- NCK1 (NCK adaptor protein 1)
- NPAS2 (neuronal PAS domain protein 2)
- NPEPL1 (aminopeptidase like 1)
- NPHP4 (nephrocystin 4)
- NRP1 (neuropilin 1)
- PDE4DIP (phosphodiesterase 4D interacting protein)
- PHKA1 (phosphorylase kinase regulatory subunit alpha 1)
- PKLR (pyruvate kinase L/R)
- POU4F2 (POU class 4 homeobox 2)
- PPIA (peptidylprolyl isomerase A)
- PTMA (prothymosin alpha)
- RAI14 (retinoic acid induced 14)
- REEP4 (receptor accessory protein 4)
- RPA1 (replication protein A1)
- RREB1 (ras responsive element binding protein 1)
- SOX11 (SRY-box transcription factor 11)
- TAF6 (TATA-box binding protein associated factor 6)
- TCF12 (transcription factor 12)
- UCP3 (uncoupling protein 3)
- WNT7A (Wnt family member 7A)
- WSB2 (WD repeat and SOCS box containing 2)
- XK (X-linked Kx blood group antigen, Kell and VPS13A binding protein)
- YME1L1 (YME1 like 1 ATPase)
- ZNF329 (zinc finger protein 329)

Down-regulated or lower (25):
ALDH6A1, ARHGAP25, HCG4B, CLDN7, CCKBR, CYP51A1, CHMP6, BHMT, ADSL, SNCA, ACO2, ATP6V0C, ARMCX6, RAD50, CAPRIN1, FTSJ1, CAPNS1, NTRK2, DENR, ARF1, CLTB, AP3S2, AIMP2, ABHD5, CHKA
